Gene set: Identify Tgf-Β-Regulated Rna-Sequencing Mcf10A GSE125280 1
Species: Homo sapiens
Database: Enrichr library RNAseq Automatic GEO Signatures Human
Study: GSE125280
Set type: genes differentially expressed between conditions of a GEO RNA-seq study

Up-regulated or higher (250):
KLF13 CXXC5 KCNJ12 MAP3K1 GSE1 F3 HOXC11 KLHL25 TRIP10 KLF4 IER3 GUSBP4 RHOF EPHA2 AP5B1 CAMK1G ATF3 MAB21L4 GADD45A GPR157 AC010468.1 RP11-44F14.1 BDKRB1 ZFP36L1 METRNL
SKIL JUN GLIS2 SLC30A1 GATA2 MYLIP DLX2 NEDD9 ADAMTS15 FOS SNX33 ISLR2 MAFF P2RY2 ZNF503 PDGFA IER5L PNMA1 KANK2 SIK1 RBAK-RBAKDN CCN1 BCOR CCN2 BHLHE40
LBH SPEN SERTAD1 NET1 RNF223 HR PLK3 N4BP3 B4GALT1 TSKU IRF2BP2 CDC42EP1 FAM43A SMIM3 HSPB1 NUAK2 ID2 MISP DNAJB5 VMP1 CH507-42P11.8 ANGPTL4 ZFP36L2 GADD45B ACOT11
TSC22D2 KLF7 HMOX1 SNAI1 ULK1 FAM47E-STBD1 RYBP ELF4 RAPGEF3 BHLHE41 CDC42EP4 NACC2 LOX CEBPA TBC1D3C CYTH1 CTC-539A10.7 CLCF1 YIPF5 MXD1 RP11-757F18.3 DYRK2 RP5-1022E24.6 SACK1G LYPD1
PLEKHH3 RHOBTB2 AQP3 SMAD7 KCTD11 EFNA1 VEGFA ZBTB39 IRF2BPL RP11-977G19.10 STX1A CD6 SAMD11 ATP5MC1P6 SNAI2 PIM3 TFEB PMEPA1 PXDC1 SEMA7A AC008522.1 EPAS1 SPSB1 GPR68 GZF1
ARID3A BMF RHOB SPECC1L-ADORA2A CDK5R1 KRT16 FOXC1 C4B_2 AC063976.7 DIXDC1 CHST3 PDGFB IL6R KRT17P2 SMAD6 TENT5B DLX1 MAP2K3 JUNB FAM151A THBD NDRG1 SERTAD3 KLF10 KRT8P18
ZNF319 FOSB VASN HEY1 MIDEAS EFNA3 OVOL1 CSRNP1 ATOH8 ZC3H12A CGB7 RPL7P1 EDN2 RPL12P14 LARP6 HES1 S100P RUNX1 RP5-1198O20.5 STON2 COL1A1 INAVA ATOSB TGIF1 PIM1
OVOL2 NOCT SPTSSB RAPH1 OSBPL7 FOXC2 RP11-989E6.13 PEDS1 CEBPB AGAP12P LFNG THRA LATS2 TRIM47 MIDN KDM6B BCL3 SH3BP4 LONRF3 RDH16 JAG1 HOXC13 DUSP10 ID1 TNFAIP2
RARA HS3ST3B1 MAFG TMCC2 TNS4 BNC1 SOX4 DUSP4 SKIDA1 RTL6 RP11-96O20.4 TREH IER2 KLHL26 ARID5A ZBTB7B WNT9A NCCRP1 ID3 SKI BAMBI KLHL21 ST3GAL1 AMOTL2 H3P6
ZCCHC2 RNASEH2C ARRDC2 FAM110C TLE3 BCL2L11 ACKR3 BCL9L POC1B-GALNT4 SOX9 HES2 PRMT2IP FAM156B NAB2 CDKN1A BMP2 IL11 SMOX PFKFB3 GRB7 WDR91 KDM7A LRRC8E GABARAPL1 ENC1

Down-regulated or lower (250):
ABCA11P, ABCD2, AC005943.2, AC008132.13, AC009060.2, AC013264.1, AC074141.1, ACOT2, ACRV1, AKR1C7P, AL078584.1, AL513122.1, AL645728.1, AMACR, ANKRD61, ANXA6, AREG, ARHGEF35, ARL11, ARL4A, ARL4D, ARRDC3, ARRDC4, BCL10, BCL6,
BDNF, BEST1, BEST3, BIRC3, BRD2, BSN, BST1, C4A, CACNB1, CASP16P, CATSPERH, CAVIN2, CCDC71L, CDC42EP2, CEACAM22P, CEBPD, CFAP45, CH17-39B16.1, CH17-431G21.1, CITED2, COX5BP6, CTD-2010I16.1, CTD-2192J16.22, CTD-2302E22.5, CXCL1,
CXCL2, CXCL3, CXCR6, DDIT3, DDX50P1, DEPP1, DGCR6, DIPK2A, DIPK2B, DMKN, DOLPP1, DUSP5, DUSP6, DYNAP, EGR1, EPGN, EPPIN, ETV3, F8A1, FABP5P7, FAM218A, FAM227B, FAM24B, FBXL22, FCRL2,
FIBIN, FJX1, FLACC1, FLRT3, FOXD4L5, GABRG3, GALNT4, GBP5, GCNT1, H4C15, HILPDA, HMCN2, IER5, IFFO1, IFI16, IFIT2, IL12A, IL16, IL1A, IL34, INSL4, IRX5, ISL1, KBTBD6, KBTBD7,
KCNAB3, KCNK5, KIF26B, KLF5, KLF6, LAMA4, LCA5, LGALS4, LIPH, LMCD1, LRATD2, LRIG3, LRRC37A, MAP4K1, MARCKSL1P1, MAS1, MCF2, MEPCE, MIR1199, MMP19, MNS1, MS4A2, MSANTD1, MYC, NABP1,
NAIF1, NBPF1, NCOA7, NDUFC2-KCTD14, NFIL3, NFKBIZ, NPAP1, NPAS1, NPIPA7, NPM1P6, NPTXR, NR4A2, OSR1, PARD6B, PBLD, PCDHGB7, PDE4B, PDP2, PEX5L, PHKG1, PHLDA1, PIGY, PLEKHF1, PLEKHO2, PLK2,
PPM1E, PPP1R10, PPP1R15A, PPP1R3B, PPP1R3D, PRICKLE1, PRSS40A, PTGER4, PTGS2, PTX3, RASSF1, RGMA, RGS16, RHEBP2, RIBC1, RIMKLA, RND3, RNF43, RP11-124D2.7, RP11-124L9.1, RP11-1280N14.3, RP11-152F13.13, RP11-196G11.1, RP11-211N8.3, RP11-219A15.1,
RP11-241F15.3, RP11-244H3.4, RP11-2I17.1, RP11-347C12.3, RP11-443P15.2, RP11-44M6.3, RP11-458D21.5, RP11-51O6.1, RP11-561B11.2, RP11-586D19.1, RP11-729L2.2, RP11-823P9.3, RP3-337H4.6, RP3-382I10.7, RP4-734P14.4, RP5-850E9.3, RPH3A, RPL14P1, RPL7P9, RPS20P22, RPS6KA6, RPSAP14, RSPH10B, S1PR1, SCGB3A2,
SCN1B, SELENBP1, SHLD2P1, SLC25A25, SMG1P4, SMIM5, SMPD3, SNX18P7, SP8, SPMIP4, SPNS2, SPRY1, ST6GALNAC5, STOML1, SULT1A3, TBC1D3, TENT5A, TEX22, TFAP2A, TIFA, TIGD2, TM4SF1, TRIM31, TRIM61, TTC34,
U91328.2, UGCG, WDR5B, WDR74, YPEL4, ZFP1, ZKSCAN2, ZNF184, ZNF19, ZNF202, ZNF217, ZNF345, ZNF354B, ZNF45, ZNF526, ZNF569, ZNF573, ZNF607, ZNF658B, ZNF696, ZNF775, ZNF784, ZNF829, ZNF843, ZYG11A
